Set: Brimonidine_NCI-H661
Species: Homo sapiens
Database: Harmonizome dataset Tahoe Therapeutics Tahoe 100M Perturbation Atlas
Description: Brimonidine perturbation in NCI-H661 cell line (Tahoe Therapeutics)
Set type: drug perturbation
Association: gene-drug perturbation associations by differential expression of gene following drug perturbation
Measurement: gene expression by RNA-seq

Increased expression (100):
- TSC22D2 (TSC22 domain family member 2)
- ZNF292 (zinc finger protein 292)
- USP3 (ubiquitin specific peptidase 3)
- ZFAND3 (zinc finger AN1-type containing 3)
- KMT2C (lysine methyltransferase 2C)
- VAPA (VAMP associated protein A)
- MTF2 (metal response element binding transcription factor 2)
- CCNL1 (cyclin L1)
- RHEB (Ras homolog, mTORC1 binding)
- STRN3 (striatin 3)
- WDR43 (WD repeat domain 43)
- ADAM9 (ADAM metallopeptidase domain 9)
- MKLN1 (muskelin 1)
- ATP5F1B (ATP synthase F1 subunit beta)
- PUM1 (pumilio RNA binding family member 1)
- MEMO1 (mediator of cell motility 1)
- RERE (arginine-glutamic acid dipeptide repeats)
- NDUFV2 (NADH:ubiquinone oxidoreductase core subunit V2)
- PTPN12 (protein tyrosine phosphatase non-receptor type 12)
- TRA2A (transformer 2 alpha homolog)
- PPM1B (protein phosphatase, Mg2+/Mn2+ dependent 1B)
- DHX15 (DEAH-box helicase 15)
- GARS1 (glycyl-tRNA synthetase 1)
- HELZ (helicase with zinc finger)
- ECT2 (epithelial cell transforming 2)
- GRB2 (growth factor receptor bound protein 2)
- NOP58 (NOP58 ribonucleoprotein)
- AHCTF1 (AT-hook containing transcription factor 1)
- FXR1 (FMR1 autosomal homolog 1)
- OLA1 (Obg like ATPase 1)
- FAM135A (family with sequence similarity 135 member A)
- SRRM1 (serine and arginine repetitive matrix 1)
- PICALM (phosphatidylinositol binding clathrin assembly protein)
- ITGAV (integrin subunit alpha V)
- FIGN (fidgetin, microtubule severing factor)
- U2SURP (U2 snRNP associated SURP domain containing)
- LRRFIP2 (LRR binding FLII interacting protein 2)
- HSF2 (heat shock transcription factor 2)
- CRY1 (cryptochrome circadian regulator 1)
- POLR2B (RNA polymerase II subunit B)
- HP1BP3 (heterochromatin protein 1 binding protein 3)
- CPNE8 (copine 8)
- CDK19 (cyclin dependent kinase 19)
- RIOK3 (RIO kinase 3)
- TMEM87A (transmembrane protein 87A)
- AGFG1 (ArfGAP with FG repeats 1)
- PSME4 (proteasome activator subunit 4)
- TWSG1 (twisted gastrulation BMP signaling modulator 1)
- ACSL3 (acyl-CoA synthetase long chain family member 3)
- PRKCI (protein kinase C iota)
- MATR3 (matrin 3)
- SKIC3 (SKI3 subunit of superkiller complex)
- FNBP1L (formin binding protein 1 like)
- PPP2CA (protein phosphatase 2 catalytic subunit alpha)
- CABIN1 (calcineurin binding protein 1)
- MAP4K4 (mitogen-activated protein kinase kinase kinase kinase 4)
- G2E3 (G2/M-phase specific E3 ubiquitin protein ligase)
- CAPZA2 (capping actin protein of muscle Z-line subunit alpha 2)
- PGAP1 (post-GPI attachment to proteins inositol deacylase 1)
- KPNA2 (karyopherin subunit alpha 2)
- UBE2G1 (ubiquitin conjugating enzyme E2 G1)
- SNX2 (sorting nexin 2)
- WDR70 (WD repeat domain 70)
- BAG4 (BAG cochaperone 4)
- TNKS (tankyrase)
- PDGFC (platelet derived growth factor C)
- ZEB2 (zinc finger E-box binding homeobox 2)
- GLS2 (glutaminase 2)
- OGT (O-linked N-acetylglucosamine (GlcNAc) transferase)
- PLEKHB2 (pleckstrin homology domain containing B2)
- PSMD14 (proteasome 26S subunit, non-ATPase 14)
- YWHAQ (tyrosine 3-monooxygenase/tryptophan 5-monooxygenase activation protein theta)
- TMEM39A (transmembrane protein 39A)
- QKI (QKI, KH domain containing RNA binding)
- MCMBP (minichromosome maintenance complex binding protein)
- IMMT (inner membrane mitochondrial protein)
- DHX9 (DExH-box helicase 9)
- ATAD2B (ATPase family AAA domain containing 2B)
- UBR5 (ubiquitin protein ligase E3 component n-recognin 5)
- TXNL1 (thioredoxin like 1)
- MSL2 (MSL complex subunit 2)
- FEM1C (fem-1 homolog C)
- TMEM165 (transmembrane protein 165)
- ATL2 (atlastin GTPase 2)
- NFIB (nuclear factor I B)
- EP300 (EP300 lysine acetyltransferase)
- TMEM64 (transmembrane protein 64)
- HNRNPH3 (heterogeneous nuclear ribonucleoprotein H3)
- NUDCD3 (NudC domain containing 3)
- NCKAP1 (NCK associated protein 1)
- CDC14A (cell division cycle 14A)
- BCLAF1 (BCL2 associated transcription factor 1)
- RLF (RLF zinc finger)
- SFMBT1 (Scm like with four mbt domains 1)
- MEF2A (myocyte enhancer factor 2A)
- RMP64 (ribonuclease MRP subunit p64)
- KAT6A (lysine acetyltransferase 6A)
- PDK3 (pyruvate dehydrogenase kinase 3)
- THOC2 (THO complex subunit 2)
- FBXO11 (F-box protein 11)

Decreased expression (100):
- VIM (vimentin)
- COL11A1 (collagen type XI alpha 1 chain)
- CADM2 (cell adhesion molecule 2)
- CDH6 (cadherin 6)
- HSPA5 (heat shock protein family A (Hsp70) member 5)
- TMSB10 (thymosin beta 10)
- GAPDH (glyceraldehyde-3-phosphate dehydrogenase)
- PCLO (piccolo presynaptic cytomatrix protein)
- GPC3 (glypican 3)
- PTMA (prothymosin alpha)
- COL3A1 (collagen type III alpha 1 chain)
- ERBB4 (erb-b2 receptor tyrosine kinase 4)
- PCDH9 (protocadherin 9)
- IMMP2L (inner mitochondrial membrane peptidase subunit 2)
- CTNNA3 (catenin alpha 3)
- ADGRL2 (adhesion G protein-coupled receptor L2)
- ENO1 (enolase 1)
- CTNNA2 (catenin alpha 2)
- RPS16 (ribosomal protein S16)
- ADGRV1 (adhesion G protein-coupled receptor V1)
- HSP90B1 (heat shock protein 90 beta family member 1)
- ACTG1 (actin gamma 1)
- RPS8 (ribosomal protein S8)
- TENM3 (teneurin transmembrane protein 3)
- GNAS (GNAS complex locus)
- RBMS3 (RNA binding motif single stranded interacting protein 3)
- TPT1 (tumor protein, translationally-controlled 1)
- NPAS3 (neuronal PAS domain protein 3)
- RPS27A (ribosomal protein S27a)
- RPS6 (ribosomal protein S6)
- CDH10 (cadherin 10)
- PARD3B (par-3 family cell polarity regulator beta)
- HCN1 (hyperpolarization activated cyclic nucleotide gated potassium channel 1)
- RPLP1 (ribosomal protein lateral stalk subunit P1)
- RPL19 (ribosomal protein L19)
- HSP90AA1 (heat shock protein 90 alpha family class A member 1)
- LDHA (lactate dehydrogenase A)
- AHNAK (AHNAK nucleoprotein)
- DST (dystonin)
- PDE4D (phosphodiesterase 4D)
- COL1A2 (collagen type I alpha 2 chain)
- THBS1 (thrombospondin 1)
- APP (amyloid beta precursor protein)
- HSPB1 (heat shock protein family B (small) member 1)
- HS3ST5 (heparan sulfate-glucosamine 3-sulfotransferase 5)
- COL5A2 (collagen type V alpha 2 chain)
- RPL31 (ribosomal protein L31)
- PGK1 (phosphoglycerate kinase 1)
- HSP90AB1 (heat shock protein 90 alpha family class B member 1)
- LRRC4C (leucine rich repeat containing 4C)
- RPL37A (ribosomal protein L37a)
- UBC (ubiquitin C)
- RPL5 (ribosomal protein L5)
- NCAM2 (neural cell adhesion molecule 2)
- SEMA3C (semaphorin 3C)
- RPL35A (ribosomal protein L35a)
- RPS12 (ribosomal protein S12)
- RPS19 (ribosomal protein S19)
- MDK (midkine)
- ZSWIM6 (zinc finger SWIM-type containing 6)
- RPS21 (ribosomal protein S21)
- SAMD4A (sterile alpha motif domain containing 4A)
- RPL23 (ribosomal protein L23)
- FN1 (fibronectin 1)
- PCDH7 (protocadherin 7)
- ROBO2 (roundabout guidance receptor 2)
- S100A10 (S100 calcium binding protein A10)
- RPL12 (ribosomal protein L12)
- SORBS2 (sorbin and SH3 domain containing 2)
- CDH19 (cadherin 19)
- EMP1 (epithelial membrane protein 1)
- SLIT2 (slit guidance ligand 2)
- RPL37 (ribosomal protein L37)
- RPS13 (ribosomal protein S13)
- B2M (beta-2-microglobulin)
- RPL26 (ribosomal protein L26)
- RACK1 (receptor for activated C kinase 1)
- PSMA7 (proteasome 20S subunit alpha 7)
- HMGB1 (high mobility group box 1)
- RAD51B (RAD51 paralog B)
- MACF1 (microtubule actin crosslinking factor 1)
- DOCK5 (dedicator of cytokinesis 5)
- FTL (ferritin light chain)
- CEP350 (centrosomal protein 350)
- PLEKHA5 (pleckstrin homology domain containing A5)
- HMCN1 (hemicentin 1)
- ANXA2 (annexin A2)
- PALLD (palladin, cytoskeletal associated protein)
- USP53 (ubiquitin specific peptidase 53)
- CALR (calreticulin)
- PRELID2 (PRELI domain containing 2)
- NAP1L1 (nucleosome assembly protein 1 like 1)
- SRRM2 (serine/arginine repetitive matrix 2)
- YWHAZ (tyrosine 3-monooxygenase/tryptophan 5-monooxygenase activation protein zeta)
- DMD (dystrophin)
- GALNTL6 (polypeptide N-acetylgalactosaminyltransferase like 6)
- GSE1 (Gse1 coiled-coil protein)
- CUX1 (cut like homeobox 1)
- RPS17 (ribosomal protein S17)
- UTRN (utrophin)
